Organism: Homo sapiens
Source: CM4AI KOLF21J CRISPRi Gene Perturbation Atlas, Harmonizome

Up-regulated genes (249):
CPPED1, TBX22, TFAP2A, POLRMT, IFT122, KLF1, PPP1R10, OTP, OXLD1, MOG, IDI2, BIRC7, NACA2, PLK5, PLIN5, ABCA8, SCG2, ZBTB37, NIPAL4, RP1L1, OR14J1, CCDC85C, NDUFS2, YPEL3, LYZ,
SIAH3, CD8B2, HSD17B1, TGM2, THPO, CLEC7A, PSPC1, SHOX2, CTSS, OR2A1, SLC6A20, TSSK4, C1orf105, OR5B2, IL12A, TGM1, CFAP276, GABARAPL1, SRL, SPATA4, ACR, ZNF541, EBI3, RAP2B, LHB,
H2BW1, PRB4, C6orf58, UBE3D, CYCS, GCSAM, LOC107986837, CEPT1, CDHR5, IFNE, NFYA, AKNAD1, CIITA, CTSF, CATIP, PGBD4, UNC13C, SLC33A1, PGLYRP1, RPL26, NPIPB15, MORF4L2, SLC38A5, MARS2, COX5B,
XRCC6, SHLD1, BHLHE40, AGBL4, SPACA7, PEAK3, USP35, OR52A5, C15orf62, ZNF320, CCR3, RPS23, PCDHB10, OR1B1, BMP5, RASL10A, ADGRA2, PLEC, RPL38, COL6A5, IL1RAP, ELSPBP1, ADGRF5, GLIPR1L2, S100B,
SYNGR4, FCMR, NGB, TMEM198, GUCY2F, RELN, GOLGA8R, CRYGN, CFAP157, ENPP1, NLGN2, DRAM1, DOCK8, CIMAP1C, NT5C1A, CPN1, PNO1, KHDC3L, TESPA1, IARS1, FNDC8, CHI3L2, GPRASP3, CNTFR, NOTO,
CEP295NL, LTB, SMIM41, RAB12, OTOP2, CATSPER3, CABLES1, SNX2, THEMIS, VIT, PASD1, RHOXF2, LAD1, TMEM33, ARMH2, RPS5, RPL17, CAMTA1, TACC1, RPL11, TPH1, IGSF11, DDHD1, OR52P1, NXPH4,
DLK2, SIDT1, INSM1, C2orf80, FAM9B, ANXA13, SLC6A4, NPIPB8, ZIC4, HSP90AA1, PCDHGB1, SLC46A2, ALDH3A1, DPPA5, CHRNB3, ZNF648, KISS1, FBP1, CD69, NOD2, RAD9B, ST6GALNAC1, VAX2, LRRN4, MRPS11,
PIGZ, CCDC9, MRPL4, ADAM29, TP63, BMP1, PIP4K2B, CDADC1, RIOX2, BIRC3, GJC2, PAGE2B, KIF24, IMMT, TSHZ1, LARP6, LRP11, CCDC158, KLRG1, CEND1, RIIAD1, ALB, CDH10, TMEM132D, COL7A1,
NSUN3, RPL14, CLEC18C, PARVA, C1orf162, GPRC6A, RPS19, CLCF1, CER1, WFDC9, B3GNT3, STAB2, PAM, CYP2A6, OMA1, CLDN14, IMPG1, DACT2, RLIM, BCAS1, CRIPT, DEPP1, MUSK, EPHB3, HES3,
LRIT1, TCN1, IRF5, CIMIP2B, ALOXE3, CALHM1, AHSG, CD226, FGF7, TRPM8, KLC4, FRMPD1, SERTM2, CHRNG, UTS2, PLIN1, NTN5, OSR2, VSNL1, TMPRSS11F, DIRAS2, CCDC138, SOWAHA, RBM34

Silenced gene: C11orf98
